Organism: Homo sapiens
Source: Enrichr library LINCS L1000 Chem Pert
Set type: genes differentially expressed after treatment with a drug or compound
Resource: https://clue.io/

Up-regulated or higher (42):
ABCC5, ADAM2, AGPAT1, ALDH6A1, ANAPC5, ANGPT2, ATP6V0A1, BRD3OS, BTF3P11, CALY, CBLB, CD44, CHAC1, COMMD8, DDX27, DHRS12, ECPAS, ETF1, GABBR2, GNL3L, GRIN1, HAVCR1, HEATR1, HEG1, IFT122,
IQGAP1, ITCH, ITGA2, KIAA0319L, LMX1B, MAP7, NPAS2, PGAM1, PPAT, PRLH, PRR16, PRSS23, PVR, STK38, SYNRG, ZNF329, ZZEF1

Down-regulated or lower (35):
TES PRL AP1M2 ATF4 APOC1 MICALL1 ARHGAP25 ABCA5 FAM149B1 CNPY2 SYK AK2 REX1BD HTR5A SPDEF SH3BP5 BRCA2 AURKA ESR1 TGFB2 DFFB PLP2 C10orf95 BGN NTRK2
CCHCR1 CLDN7 ATP2B1 CHMP1B CLN5 GLUL QTGAL APOC4 ATRX ASGR2

Gene list: CPC005 A549 24H-chromanol 293b-10.0
